MCF7 GSK1070916 100NM 24H
Homo sapiens, Enrichr library Sciplex Drug Perturbation Signatures 2025

Set type: genes differentially expressed after treatment with a drug or compound
Resource: https://jaspar.elixir.no/

Up-regulated or higher (500):
ABAT ABCA12 ABHD17C ACBD6 ACER2 ACSL3 ACTG1 ACYP2 ADAM10 ADGRG6 ADISSP AEBP2 AFF4 AGPAT3 AGR2 AHNAK AKT1 ALCAM ANK3 ANKRD17 ANKRD28 ANO6 ANXA2 APP ARF4
ARFGEF2 ARFIP1 ARHGAP12 ARHGEF3 ARID3A ARL15 ARL6IP1 ARPC2 ARPC3 ARPP19 ASCC3 ASTN2 ATF7IP2 ATG10 ATG12 ATL3 ATOSA ATP1B3 ATP2B1 ATP2B4 ATP5F1E ATP5MC2 ATP6V0A1 ATP6V0D1 ATRAID
ATXN1 ATXN2 B4GALT1 BABAM2 BASP1 BCL2 BICD1 BIRC6 BMPR2 BTBD1 BTBD7 CABLES1 CADM1 CALCR CANT1 CAPN8 CASK CASZ1 CCND1 CCNK CCNYL1 CCSER1 CD24 CDC14A CDK6
CDPF1 CELF1 CEMIP2 CEP95 CERS6 CHCHD3 CHLSN CLASP2 CLEC16A CLTC CLU CMBL CNOT1 COBL COL4A5 COL5A1 COX7A2 CPEB3 CRIM1 CRY1 CSDE1 CSNK1A1 CST3 CTCF CTNNB1
CTNND2 CXXC5 CYFIP2 CYP24A1 DAND5 DCAF10 DCLK1 DDB2 DDHD1 DDX50 DENND4A DLG5 DNAAF5 DNAH14 DNPEP DSCAM DSPP DST DSTN DTNB DUSP16 DYNC1H1 EEF1A1 EEF1A2 EEF2
EEIG1 EEIG2 ELOB ELOF1 ELP2 EMCN ENO1 EPHA4 ERBB4 ERC2 ERRFI1 ESYT2 ETF1 ETFA EVL EXOC4 EXT1 EZR FAF1 FAM193A FBXL5 FBXO11 FDFT1 FERMT2 FGF12
FGF13 FLNA FLNB FMN1 FNBP1 FOSB FOSL1 FOSL2 FOXA1 FOXK2 FOXO3 FUT8 GAN GATAD2B GDF15 GNA13 GNA14 GNAS GNB2 GNGT1 GPATCH2L GPC6 GPHN GPRC5A GREB1
GSK3B GSN GSTK1 GSTZ1 GTF2I H3-3B HDLBP HECW2 HIF1A HIVEP3 HNRNPC HNRNPL HSF1 ICE2 IER3 IL13RA1 INSR IREB2 IRF2BPL IST1 ITGB5 ITM2B JAK1 JAK2 JMY
JUP KAZN KDM5B KIAA1217 KIDINS220 KLF6 KLF7 KLHL36 KMT2C KMT5B KPNA1 KPNA4 LAMP1 LGALS3 LMBR1 LMNA LOC102724023 LONRF2 LPP LRP10 MACC1 MALRD1 MAP4K4 MAPK1IP1L MAPK6
MAPKAP1 MAPKAPK2 MARCHF7 MARK3 MAST4 MAVS MBNL1 MCC MDGA2 MDM2 MED13L MGP MIDEAS MLPH MORC3 MPP7 MRPL13 MSH3 MSL2 MTMR3 MUC16 MXD4 MYCBP2 MYH9 MYO10
MYO16 MYO1E MYO5B MYOF NACC2 NCEH1 NCOA1 NCOA3 NDUFAF6 NEBL NEDD9 NEO1 NFAT5 NFATC2 NLK NOS1AP NPAS3 NPC1 NPTN NR3C1 NRF1 NRP1 NSD1 NUFIP2 OSBPL8
OSGIN2 OSTF1 OXSR1 PABPC1 PAFAH1B2 PAN3 PANK2 PANK3 PAPSS2 PARD6B PAWR PCM1 PDE4D PDE8A PER2 PERP PHACTR2 PHLDB3 PIP5K1A PKN2 PLEKHA6 PNKD POLH POTEF PPDPF
PPM1D PPP2R3A PPP2R3C PREX1 PRKAR1A PRKCH PROC PSD3 PSMA4 PSMD5 PSME4 PSPC1 PTPRE PTPRK PTPRN2 QRICH1 RAB10 RAB22A RAB31 RAB3GAP1 RAD23A RAD23B RALGAPA1 RALGAPA2 RANBP2
RASSF3 RASSF8 RB1 RBFOX2 RDX RERE REV3L RHOD RNF149 RNF150 RNF19A RNF213 RPL10A RPL11 RPL12 RPL13A RPL15 RPL18 RPL18A RPL19 RPL28 RPL3 RPL31 RPL32 RPL34
RPL36 RPL37 RPL38 RPL7A RPL8 RPLP0 RPLP1 RPLP2 RPS12 RPS14 RPS19 RPS2 RPS20 RPS21 RPS27L RPS29 RPS3 RPS4X RPS6 RPS6KA5 RPS9 RPSA RSL24D1 RSPH3 RUNX1
RYBP S100A10 S100A11 SAMD4A SCCPDH SCFD1 SDK1 SECISBP2L SEMA3B SEMA3C SEPTIN9 SERINC5 SESN2 SGCG SGMS1 SH3BP5 SHANK2 SHLD2 SHTN1 SKIL SLC25A29 SLC39A6 SLC43A2 SLC7A2 SMAD3
SMAD5 SMIM14 SMURF1 SMURF2 SNX29 SOS2 SPAG9 SPIRE1 SPTBN1 SPTSSB SRGAP1 ST6GALNAC2 STC2 STK24 STRBP STYXL1 SUPT3H SYTL2 TACC1 TANC1 TASOR2 TBC1D14 TBC1D9 TBK1 TCF25
TDG TET2 TFDP1 TFDP2 TFF1 THSD4 TIAM2 TIGAR TJP1 TLK2 TM7SF3 TM9SF3 TMBIM6 TMEM120B TMEM131 TMEM144 TMEM150C TMEM222 TMTC2 TNFRSF10B TNKS TNPO3 TNRC18 TOB1 TOP1
TPM4 TPT1 TRAF3 TRAPPC9 TRIM26 TRIP11 TRPM7 TRPS1 TSC22D2 TTC28 TTC3 TTI1 UBE2B UBE2E2 UBE2H UBE3C UBL3 UGDH ULK1 UQCRH USP25 USP3 USP6NL USP9X UTRN
UXS1 VCL VGLL4 VKORC1L1 VMP1 VOPP1 WAC WDPCP WDR20 WSB1 WWC1 XPC XRN2 XYLT1 YES1 YME1L1 YWHAB YWHAZ ZDHHC7 ZFAND6 ZFYVE1 ZMAT3 ZNF106 ZNF217 ZNRF1

Down-regulated or lower (499):
PSD4, GFRA1, SCAF11, TRIO, SLC6A4, NCAPD2, FIGN, NT5DC2, LRMDA, FRYL, RPRD2, ZHX3, LGALS12, ANKRD12, SUCLG2, TFAP2C, MKI67, PCBP2, IGSF3, HNRNPD, BCAS3, COL12A1, RNGTT, MAP2K2, SAE1,
ZNF804B, PDIA3, GTPBP4, DIS3L, GRHL2, CTNNA1, PKM, TPR, MGA, MPP2, ZNF652, DDX46, ABCB10, SET, PRKD2, ANGEL1, POLR1B, SLC25A36, DLG1, LGALS3BP, XPO4, NR2F2, BRCA1, RNASE3, MMS19,
MUSK, TCTN3, CIP2A, TSPAN13, RBM15, TRIM33, PTGES3, DENND1A, SLC6A14, ASPM, TTF2, EPRS1, PHF14, PCNT, ZNRF3, FAU, ARSG, LRRC59, RAD51B, RTF2, TIAM1, SLC4A10, UBA2, PBX3, IDH2,
LARGE1, ANKIB1, HELZ2, HECTD1, SRSF4, TMEM132A, CHD9, STK38, ADCY1, GAB2, FREM2, ZNF398, FBXW7, PDIA6, IMMT, UBE3D, ENAH, ATP8A2, TMPRSS4, RTF1, NME1, MAGI3, COL18A1, RABL6, PPA2,
ITPRID2, DHDDS, GTF3C1, TRERF1, MYO19, LMAN2, TAF15, LLGL2, SCD, RBM14-RBM4, ABCC5, NOC2L, RAPGEF1, CCT3, NCOA2, PLEKHA8, POLR2A, USP32, ABCA5, RBPMS, PISD, PSMD12, OS9, BRI3BP, HECTD4,
ST8SIA6, TRIM28, DPY19L4, PPP6R2, PRRC2C, WDHD1, GPAA1, XYLT2, DOCK1, LDLR, TNRC6B, ADPGK, PACS1, MBD5, PPIB, XBP1, ZMYM4, ZNF277, NTN1, KEAP1, ANAPC16, APOLD1, HNRNPU, CCDC32, LCMT1,
NUP160, NFATC2IP, SPIDR, HS6ST3, MACROD2, TBL1XR1, MKLN1, BAZ1B, CELSR1, ACACA, KDM3B, SFPQ, ECPAS, PUM1, CBL, DIAPH1, PTP4A2, PRKDC, CENPF, TMEM245, SACK1H, GDI2, PFN1, GEN1, KRT18,
MPHOSPH9, PDS5A, SAPCD2, RSRC1, TRIM14, SYMPK, POLA1, TRIM25, FZR1, PDXK, FUS, APBB2, CDK17, BRD2, CA12, KIFC1, HDHD5, RNF4, TRIM37, RABEP1, TMUB1, KRT8, RPS6KB1, MSI2, FANCA,
UBE2G1, MCM4, ESR1, CKAP5, NCOA6, CCDC18, H2AJ, MASTL, COG5, BRCA2, NSMCE2, INPP4B, TFF3, NCKAP5, MBOAT7, DDX17, ALG3, DDX24, FBXL17, FDPS, NPEPPS, CANX, LMNB1, RMND1, NPLOC4,
PLCB1, WBP11, IWS1, KRT19, GRN, CCDC47, ACBD5, WARS1, PNPT1, DNAJC11, HNRNPAB, SSBP3, GLG1, GSE1, P4HB, PSMA7, GAPDH, ABHD2, HAUS1, USP37, CDC7, MRPS18B, ATP6V0A2, ATP6AP1, NRDE2,
DIDO1, FBXO34, GREB1L, NEMF, ZNF706, CTSD, PGRMC1, SFTPA2, SNRNP200, TPBG, MYBL1, NAALADL2, PPP4R1, RPRD1A, ATIC, ZMYM2, UVRAG, KPNB1, COA1, KCNJ3, WAPL, DNAJC5, VAV2, HLTF, PITPNC1,
PCDHB16, RRBP1, PRIM2, TNK2, UBE4B, NHSL1, GOLGA2, MLXIP, ARHGAP5, RFWD3, PRR11, REEP5, FHIP1A, NRCAM, SRSF10, CEP162, FOXN2, PSMB7, TLE3, MCCC2, STT3B, ATP5MF, CLOCK, WWOX, NRIP1,
TUBB, GLE1, TMEM64, FOXM1, RIGI, SNX6, KMT2A, MAZ, PIP4K2A, HSPB1, GNPDA1, SMARCB1, TCF20, HSP90AB1, CIZ1, PCGF3, POM121C, SLX4IP, MAPK8, PTPRA, NOP58, COX8A, TOP2A, PTOV1, ARID1B,
HSP90B1, ATAD2, GTF2IRD1, LRP11, UBAC2, PCMT1, BDP1, METTL2A, KDELR2, PPM1G, KMT2E, DIAPH2, BPTF, IVD, AKAP9, SLC25A2, HSP90AA1, GRB2, EPHA6, BCAS4, SETDB1, USP34, ATXN10, ELF2, NRG3,
CUX1, TGOLN2, IFI6, SNRNP70, OSBPL1A, RPN1, RANBP9, PRC1, WDR7, PMEPA1, KAT6A, FKBP8, MBOAT1, NPDC1, LRP1B, HIPK2, HMCN1, SYNE2, CHD1L, HMMR, MREG, SIK2, PRKCE, E2F3, SREBF2,
USP39, SNRPD2, UBC, PRMT3, TADA3, THOC2, EMP2, EHBP1, SKA2, DHTKD1, KIF11, NCAPG2, CSE1L, SMC4, BTRC, VTI1A, CCDC138, H2BC8, ARID2, RUFY1, SPINT2, CHD4, HS3ST3A1, SCAI, NUMA1,
LIMS1, PSMB4, INVS, AOPEP, EIF4G3, SLC24A3, HMGB1, NAV1, ITPK1, ABI2, RBL1, CLDN7, GPR160, SMG5, CLUH, ANAPC5, KNL1, PLXNB2, PTPRF, BRIP1, UNK, FKBP4, NAA25, LARP4B, TENM3,
UIMC1, RNF24, PDSS2, UQCRC1, UBE2Z, VPS29, ISG15, SORT1, XXYLT1, CEP350, SND1, SRPK1, SF3B3, ELOVL6, HUWE1, FANCD2, CYRIB, WWP1, NSD2, KLHL22, ATP9A, PARP14, SERPINA2, IQGAP1, SPATA17,
PPM1E, ZRANB3, REV1, OSBPL10, NOLC1, PRKAR1B, CADPS2, PLEKHA7, SPG7, MACROD1, ADAMTS19, CCNB1, EPB41L2, SNRPB, AGO3, RC3H2, SAMD11, UGGT1, EIF2AK2, TPX2, RPS25, JARID2, ADCY9, TRMT2B, STX8,
LIN54, HSPH1, SLC44A2, TIAL1, ILF3, TUBD1, PTRH2, ANKRD27, RAB14, IGFBP5, KIAA1671, PSMA5, SLC71A2, TANC2, RAP2C, SCMH1, ZC3H3, TNKS2, SNX14, DNA2, GALNTL6, TOP3A, NUP98, EPCAM
